Organism: Homo sapiens
Source: Harmonizome dataset CM4AI KOLF21J CRISPRi Gene Perturbation Atlas
Set type: gene perturbation
Association: gene-gene perturbation associations by differential expression of gene A following perturbation of gene B
Measurement: gene expression by RNA-seq

Increased expression (265):
CH25H IFIT2 PBOV1 MFAP4 CCDC152 PCDHA13 PLA1A R3HDML CPA2 CER1 PGA5 P2RY13 ICAM5 DRD2 PTGDR CACNG2 CLRN2 PCDHGB2 CMPK2 MYL11 SPINK13 CYB5R1 CHRNB2 PRR15L CXCL13
CXCL10 COL20A1 CD28 CHRM4 CD177 PRH2 SPAG6 ADRB2 HCRTR1 TMEM151A SSTR1 TNNI1 FUCA1 NANOS3 PLIN1 NR1H4 SCG2 PI16 CD19 TSGA13 CNTNAP4 TNFSF15 C11orf86 BRINP3 MS4A15
CD68 CPB2 ATP8B4 GNG13 LGR5 GNRHR LRRC63 GPR22 GPR26 MRPL55 ADTRP GSTM5 LMO1 LRRC55 UCP3 LILRB3 MBD3L3 ARHGAP36 TNFSF13 RFX6 FGF20 SMIM45 IFIT1B RASD1 IMPG2
PARVG CNTN6 GDF6 TAS1R2 TAS1R1 SAMD15 IL1RN MUSTN1 PLCZ1 LHFPL7 CCDC198 TOMT TTLL13 ALPG GNGT2 ELOVL3 DNAAF1 FOXN4 H3C13 CAPN8 GTSF1 C7orf57 SPMIP10 LBHD1 TBX20
KLHL35 AKAP3 WEE2 GPR75 TMPRSS11D ABCC9 CSRP3 PTPRC IRF4 IFNL1 SEMA3G KLRF2 GZMA MSX2 C10orf67 ULBP1 OLAH IL31RA CHRD TNFRSF13C ATOH8 KCNK9 VTCN1 KISS1 APOL6
LAMP5 P2RX1 GALNT15 PRAP1 SAMD9 PTPN20 PSMA8 TGM3 TGM4 SLC4A1 TRAF3IP3 ANGPTL3 USP17L2 DSC1 ACSM1 TMEM132D CCL25 ARR3 ANKRD63 CAMK2A OR9Q1 TBPL1 PLA2G4D ERICH6B ZNF479
CALHM1 AKR1B10 NPFFR1 GATA4 OR13A1 ACSBG2 CORO6 FGF9 CTSE NKX6-2 OR6J1 TMEM215 LAMB3 PRR29 ARSH SFTA2 ZBTB7C HIC1 RNASEL IL23A NFE2 ASCL3 MZB1 APOA1 GBX2
THSD1 CPLX3 PITX3 PLA2G12B SYT5 DLX2 SLC10A4 SARDH GSTZ1 SCIMP NPSR1 NLRP1 TRPA1 AGBL1 LRRC8B RGPD1 ZFP36 UBQLN1 NUDT3 CORIN FNDC1 TAS2R31 PF4 TMEM214 WDR74
BBIP1 RASSF4 IFIH1 GRAMD1B TRPM3 ACTN2 PPP1R13B GDA GNG8 ANGPT4 PDCD2L ACADS AGK RPS8 PCDHGA2 STARD8 HSBP1 RND3 AMMECR1L PGD GCH1 TMEM82 SHROOM1 GGTA1 FGFR3
IFI6 LONRF2 CLTRN ZNF599 JOSD2 OR2F1 UPK1B MT1G MAVS C9orf78 MIS12 GADD45GIP1 NR2C1 MANSC1 ACP6 DNAJC27 ZNF559 ZNF230 ELAVL1 KAT14 SRPRA HPS1 ECRG4 PRXL2C VEGFB
SFXN5 GTF2H2 SERPINH1 RNF152 KDM7A PRPF6 HERC5 POT1 LGALS8 RTCA SPRY2 CAPZA2 MCAT PHB1 HDDC2

Decreased expression (106):
LYSMD1, TMEM200C, HSF2BP, CXCL1, GDF15, SERTAD4, THRSP, RUFY4, SCART1, PRDM1, DKKL1, ANKRD31, CNBD2, ST18, GOLGA6L4, CYSRT1, RLN1, BIK, TBX6, ATG4A, NR1I3, IZUMO4, AQP4, CCN5, MINAR2,
CFAP141, DPH1, GFY, UBE2L5, EQTN, MTCH1, SLC36A2, GOLGA8H, AMH, TAPBPL, RAB36, TMEM190, CHRNG, DPF3, TMED6, CARD18, PLEKHF1, LRRC26, ESS2, TCEAL5, KCNIP1, ACSM6, CDC50A, LRRC39, CHL1,
SEC11C, GVQW3, TMEM74B, SPIB, MTF1, CEP290, MEGF10-DT, GDF3, VPS72, GUCY2C, MMP21, NOTO, TASP1, RDH13, COL4A4, CAPN3, BKGD, DNAH3, DPY19L1, FAS, RNF128, FBXO15, CCDC107, ULK3, FAM3C,
ZNF518B, ARHGEF7, RPL13A, FNBP1, ISYNA1, ZNF165, UHMK1, RPAIN, NABP2, PLXNA2, CHLSN, CTDSPL2, SCYL1, MRAP2, ZMIZ2, TOP2A, FANCL, ZNF418, MON1B, ZNF521, GATAD2A, ME3, OTUB2, SMIM29, LIMD2,
ZNF892, TMEM219, PTPRM, KIAA1143, PPM1F, HSPG2

Set: CPNE2
copine II. Calcium-dependent membrane-binding proteins may regulate molecular events at the interface of the cell membrane and cytoplasm. This gene is one of several genes that encode a calcium-dependent protein containing two N-terminal type II C2 domains and an integrin A domain-like sequence in the C-terminus. Sequence analysis identified multiple alternatively spliced transcript variants but their full-length natures could not be determined. [provided by RefSeq, Jul 2008] (NCBI Entrez Gene Database, 221184)
